etidronic acid-3325
Homo sapiens, Harmonizome dataset CMAP Signatures of Differentially Expressed Genes for Small Molecules

Set type: small molecule perturbation
Association: gene-small molecule associations by differential expression of gene following small molecule perturbation
Measurement: gene expression by microarray

Increased expression (97):
ABCC3, ADGRE1, ADRA1A, AHNAK2, APOH, ARR3, ATP2A3, BGN, BRF1, CACNA1I, CASP1, CD1A, CDC42, CEACAM3, CEP112, CNOT2, CNR2, COL3A1, CYB5A, DOK4, DPYS, EPHA3, FAXDC2, FHL1, FLJ42627,
FZR1, GRM1, GRPR, HOXA2, HOXC4, HPCAL4, ICA1, IL11, IL1B, KCNN1, KCNS1, KDM8, LENEP, LGALS4, LOXL2, LRP12, LRRTM2, LYL1, MARK2, MMP16, MST1, MTAP, MUC3B, MYBPC3, MYCL,
MYF5, NAG18, NEK1, NEUROD1, NR2F1, NYNRIN, OMG, OR1E1, OR2F1, OTOR, OXCT2, PCDHGA3, PDE3B, PDK1, PPP2R1B, PRDM16, PTGER2, RNF186, SAFB2, SAMD9, SFTPB, SH2D3A, SIGLEC7, SIRT5, SLC1A4,
SLC2A9, SLC35E2A, SLC43A3, SNCAIP, SNX29P2, SPRR2B, STRN3, STYK1, TAT, TEX15, TIMP3, TJAP1, TNFRSF11B, TPMT, TRIL, TRIM29, UGT2B15, WAPL, YPEL1, ZMAT4, ZNF287, ZZEF1

Decreased expression (99):
ABHD18, ACAD10, ADGRE5, AKIP1, ALG12, ALPK1, ANKZF1, CACNA1H, CAMTA1, CAPN15, CDC42EP1, CEP97, CGREF1, CIDEB, CLDN15, COPZ2, CORO7, CPAP, CXCL12, CYP26A1, CYP4F12, DDIT3, DDX6, DFFB, EGR3,
ETNK2, FAM30A, FBRS, FLCN, GINS4, GMIP, GNB1L, GNG13, GNG7, GSTCD, GTF2F2, GTF2H3, GUSBP3, H2AC16, H4C6, HDAC7, HOXA4, HTR1E, HYI, IER3, IGFBP4, KANSL1L, KCTD7, LAMB3, LRRC37A3,
LSM14B, LZTS3, MMP2, MSMB, MYO9A, NPFFR1, NPY1R, NPY5R, OR7E156P, PARD6A, PIM2, PITPNM1, PRRG4, QPCTL, RAB30, RAD54L2, RAI14, RALGPS2, RASGRP1, RHOBTB1, RPGRIP1L, SCN1B, SDC3, SERPINE2, SIRT2,
SLC2A6, SLC47A1, SLC67A1-AS, SLC6A14, SNORA21, SPINK4, STARD13, STC2, SUZ12P1, SYBU, TAF4B, TDRD1, TENT5C, TH, TMPRSS3, TRPC4AP, TSKU, UNC119, URB2, XRCC2, ZFHX3, ZNF134, ZNF652, ZNF721
